Organism: Homo sapiens
Source: Enrichr library LINCS L1000 Chem Pert
Set type: genes differentially expressed after treatment with a drug or compound
Resource: https://clue.io/

Up-regulated or higher (93):
- INPP5D (inositol polyphosphate-5-phosphatase D)
- CYLC1 (cylicin 1)
- IL6ST (interleukin 6 cytokine family signal transducer)
- CRYGC (crystallin gamma C)
- IFT81 (intraflagellar transport 81)
- C11orf71 (chromosome 11 open reading frame 71)
- ITGB3 (integrin subunit beta 3)
- PKP3 (plakophilin 3)
- CDH6 (cadherin 6)
- ACAT2 (acetyl-CoA acetyltransferase 2)
- IQGAP1 (IQ motif containing GTPase activating protein 1)
- ATXN3 (ataxin 3)
- ABCE1 (ATP binding cassette subfamily E member 1)
- ST3GAL6 (ST3 beta-galactoside alpha-2,3-sialyltransferase 6)
- NOSIP (nitric oxide synthase interacting protein)
- ALDOB (aldolase, fructose-bisphosphate B)
- HOXB8 (homeobox B8)
- HADHA (hydroxyacyl-CoA dehydrogenase trifunctional multienzyme complex subunit alpha)
- CTAGE11P (CTAGE family member 11, pseudogene)
- BEX4 (brain expressed X-linked 4)
- NPBWR2 (neuropeptides B and W receptor 2)
- PMPCA (peptidase, mitochondrial processing subunit alpha)
- NR4A3 (nuclear receptor subfamily 4 group A member 3)
- ARHGDIA (Rho GDP dissociation inhibitor alpha)
- ETV1 (ETS variant transcription factor 1)
- CBLL1 (Cbl proto-oncogene like 1)
- FGF14 (fibroblast growth factor 14)
- PMP22 (peripheral myelin protein 22)
- HSPH1 (heat shock protein family H (Hsp110) member 1)
- RPP38 (ribonuclease P/MRP subunit p38)
- SLC25A4 (solute carrier family 25 member 4)
- STAT3 (signal transducer and activator of transcription 3)
- CXXC1 (CXXC finger protein 1)
- SKIC2 (SKI2 subunit of superkiller complex)
- PLXND1 (plexin D1)
- DIPK2B (divergent protein kinase domain 2B)
- CNOT3 (CCR4-NOT transcription complex subunit 3)
- CSPG4 (chondroitin sulfate proteoglycan 4)
- ATF4 (activating transcription factor 4)
- ADAM20 (ADAM metallopeptidase domain 20)
- MPC2 (mitochondrial pyruvate carrier 2)
- CSHL1 (chorionic somatomammotropin hormone like 1)
- AKAP13 (A-kinase anchoring protein 13)
- ACOX1 (acyl-CoA oxidase 1)
- CPNE3 (copine 3)
- PPP1R17 (protein phosphatase 1 regulatory subunit 17)
- NR2F6 (nuclear receptor subfamily 2 group F member 6)
- FAM53C (family with sequence similarity 53 member C)
- CENPN (centromere protein N)
- SMC3 (structural maintenance of chromosomes 3)
- NALF2 (NALCN channel auxiliary factor 2)
- TMEM267 (transmembrane protein 267)
- CNOT8 (CCR4-NOT transcription complex subunit 8)
- PTK2B (protein tyrosine kinase 2 beta)
- ALMS1 (ALMS1 centrosome and basal body associated protein)
- GUCY1B1 (guanylate cyclase 1 soluble subunit beta 1)
- CCDC91 (coiled-coil domain containing 91)
- PNLIPRP2 (pancreatic lipase related protein 2 (gene/pseudogene))
- ADRA2A (adrenoceptor alpha 2A)
- SPAG7 (sperm associated antigen 7)
- TCF3 (transcription factor 3)
- COMT (catechol-O-methyltransferase)
- APRT (adenine phosphoribosyltransferase)
- KLK10 (kallikrein related peptidase 10)
- DHRS12 (dehydrogenase/reductase 12)
- KLHL20 (kelch like family member 20)
- DCAF11 (DDB1 and CUL4 associated factor 11)
- CMPK1 (cytidine/uridine monophosphate kinase 1)
- EYA2 (EYA transcriptional coactivator and phosphatase 2)
- RAB11B (RAB11B, member RAS oncogene family)
- APOA1 (apolipoprotein A1)
- ADIPOR2 (adiponectin receptor 2)
- EPB41L1 (erythrocyte membrane protein band 4.1 like 1)
- NRP1 (neuropilin 1)
- RARB (retinoic acid receptor beta)
- NPAS2 (neuronal PAS domain protein 2)
- CRYGA (crystallin gamma A)
- AKR1C1 (aldo-keto reductase family 1 member C1)
- CYSLTR2 (cysteinyl leukotriene receptor 2)
- EPS8 (EGFR pathway substrate 8, signaling adaptor)
- DDX47 (DEAD-box helicase 47)
- CCDC25 (coiled-coil domain containing 25)
- BMP1 (bone morphogenetic protein 1)
- AP1M2 (adaptor related protein complex 1 subunit mu 2)
- LOXL1 (lysyl oxidase like 1)
- IL21R (interleukin 21 receptor)
- ATP6V0E1 (ATPase H+ transporting V0 subunit e1)
- CASP1 (caspase 1)
- PREPL (prolyl endopeptidase like)
- ISG20 (interferon stimulated exonuclease gene 20)
- SLC25A13 (solute carrier family 25 member 13)
- ASCC1 (activating signal cointegrator 1 complex subunit 1)
- FBXL12 (F-box and leucine rich repeat protein 12)

Down-regulated or lower (90):
- NR0B1 (nuclear receptor subfamily 0 group B member 1)
- IGHA1 (immunoglobulin heavy constant alpha 1)
- APEH (acylaminoacyl-peptide hydrolase)
- SPPL2B (signal peptide peptidase like 2B)
- GRN (granulin precursor)
- CEP104 (centrosomal protein 104)
- SNAPC3 (small nuclear RNA activating complex polypeptide 3)
- SLC30A10 (solute carrier family 30 member 10)
- CCND1 (cyclin D1)
- RFX1 (regulatory factor X1)
- APBB2 (amyloid beta precursor protein binding family B member 2)
- FAM50A (family with sequence similarity 50 member A)
- SNX11 (sorting nexin 11)
- CD163 (CD163 molecule)
- EIF4E2 (eukaryotic translation initiation factor 4E family member 2)
- KDELR2 (KDEL endoplasmic reticulum protein retention receptor 2)
- ATG3 (autophagy related 3)
- RUVBL1 (RuvB like AAA ATPase 1)
- ARHGAP22 (Rho GTPase activating protein 22)
- SH3BP5 (SH3 domain binding protein 5)
- CEP131 (centrosomal protein 131)
- H4C3 (H4 clustered histone 3)
- ACAD8 (acyl-CoA dehydrogenase family member 8)
- CTBP2 (C-terminal binding protein 2)
- ACAA2 (acetyl-CoA acyltransferase 2)
- CTSS (cathepsin S)
- CDC40 (cell division cycle 40)
- CACNB1 (calcium voltage-gated channel auxiliary subunit beta 1)
- GTF3C2 (general transcription factor IIIC subunit 2)
- LINC01565 (long independently transcribed non-coding RNA 1565)
- ITGA2B (integrin subunit alpha 2b)
- ADCY2 (adenylate cyclase 2)
- SLC29A1 (solute carrier family 29 member 1 (Augustine blood group))
- NRIP3 (nuclear receptor interacting protein 3)
- GLP2R (glucagon like peptide 2 receptor)
- DBH (dopamine beta-hydroxylase)
- ADAM17 (ADAM metallopeptidase domain 17)
- BAHCC1 (BAH domain and coiled-coil containing 1)
- ITGA10 (integrin subunit alpha 10)
- KCNK7 (potassium two pore domain channel subfamily K member 7)
- SIKE1 (suppressor of IKBKE 1)
- CROCCP3 (CROCC pseudogene 3)
- CCDC144A (coiled-coil domain containing 144A)
- FOSL1 (FOS like 1, AP-1 transcription factor subunit)
- C5 (complement C5)
- NALF1 (NALCN channel auxiliary factor 1)
- PPP2R5D (protein phosphatase 2 regulatory subunit B'delta)
- FAM234B (family with sequence similarity 234 member B)
- RFPL2 (ret finger protein like 2)
- PLXNA1 (plexin A1)
- CCKBR (cholecystokinin B receptor)
- ABHD6 (abhydrolase domain containing 6, acylglycerol lipase)
- MRM2 (mitochondrial rRNA methyltransferase 2)
- CHPF2 (chondroitin polymerizing factor 2)
- MDN1 (midasin AAA ATPase 1)
- HLA-DMA (major histocompatibility complex, class II, DM alpha)
- SSTR3 (somatostatin receptor 3)
- ARHGAP25 (Rho GTPase activating protein 25)
- PAGR1 (PAXIP1 associated glutamate rich protein 1)
- INO80B (INO80 complex subunit B)
- ARHGAP19 (Rho GTPase activating protein 19)
- ADAM12 (ADAM metallopeptidase domain 12)
- HDAC6 (histone deacetylase 6)
- TAPBPL (TAP binding protein like)
- BAG3 (BAG cochaperone 3)
- AMACR (alpha-methylacyl-CoA racemase)
- OSBPL7 (oxysterol binding protein like 7)
- OTOF (otoferlin)
- PDK3 (pyruvate dehydrogenase kinase 3)
- GNA11 (G protein subunit alpha 11)
- FAM149B1 (family with sequence similarity 149 member B1)
- CDK12 (cyclin dependent kinase 12)
- SLC22A1 (solute carrier family 22 member 1)
- SRGN (serglycin)
- ASMTL (acetylserotonin O-methyltransferase like)
- DLGAP4 (DLG associated protein 4)
- ZNF821 (zinc finger protein 821)
- ALG12 (ALG12 alpha-1,6-mannosyltransferase)
- TCTN3 (tectonic family member 3)
- GABRR2 (gamma-aminobutyric acid type A receptor subunit rho2)
- MBNL1 (muscleblind like splicing regulator 1)
- MLNR (motilin receptor)
- KCNQ2 (potassium voltage-gated channel subfamily Q member 2)
- BHLHE40 (basic helix-loop-helix family member e40)
- RAD50 (RAD50 double strand break repair protein)
- FGA (fibrinogen alpha chain)
- PLS1 (plastin 1)
- PRKX (protein kinase cAMP-dependent X-linked catalytic subunit)
- CA4 (carbonic anhydrase 4)
- MTCL1 (microtubule crosslinking factor 1)

Set: CPC013 SKB 24H-BRD-K49865102-10.0
